Gene set: Pasireotide (acetate)_C-33 A
Species: Homo sapiens
Database: Harmonizome dataset Tahoe Therapeutics Tahoe 100M Perturbation Atlas
Description: Pasireotide (acetate) perturbation in C-33 A cell line (Tahoe Therapeutics)
Set type: drug perturbation
Association: gene-drug perturbation associations by differential expression of gene following drug perturbation
Measurement: gene expression by RNA-seq

Increased expression (100):
ZNF608, HSP90AA1, COL5A2, CENPF, STAT1, MKI67, EEF1A1, HNRNPA2B1, RIGI, JMJD1C, VCL, RPS2, IMMP2L, EIF2AK2, HNRNPU, RPS6, DST, HSP90AB1, DNAJC5, HSPA8, SFPQ, EIF4G3, NALF1, CCDC88A, FBXL7,
RPS12, ASPH, CKAP5, TOP2A, RPL3, TPM3, NFIA, CENPE, ZNF638, HNRNPA1, SYNE2, BNIP3, EIF3A, VMP1, NPM1, SRSF4, SMC1A, MAGEA4, ASPM, HNRNPM, YBX1, PHF21A, BPTF, ATG10, WWOX,
PDE3B, EIF4G2, ZC3H12B, CAPZB, EEF1G, HMGB2, HP1BP3, TBC1D5, DCDC2, NFAT5, ARID1B, NRDC, HSPA9, UBXN4, CDH18, VPS13B, TXNRD1, TAF15, IFI6, RRM2, WLS, KIF5B, SIPA1L1, PPP1R15A, SUPT16H,
SYAP1, ANP32E, PMEPA1, TPR, USP47, SIK3, ASAP1, NFIB, EIF4B, LRP6, HUWE1, MLLT10, USP34, BCLAF1, TRIP12, ARHGEF12, SMARCA5, ZFHX4, REST, GIGYF2, NBEA, CEP112, PNN, OGA, CARD18

Decreased expression (100):
SCD NPAS3 GAPDH RAD51B HSPA5 HSP90B1 ERO1A EFNA5 ACTG1 GRID2 RPS24 SOX4 CADM2 EMP1 PTMA TMSB10 ALDH7A1 WDR45B NR5A2 SLF1 RAP1B RPS5 FMNL2 MCTP1 KPNB1
LMAN1 ARB2A ZFP36L1 TENM2 NT5C2 LIMS1 TBC1D32 RPS11 RPL35A TTC3 FOXO3 RBPJ TRIO PGK1 RPLP1 RPS13 IARS1 RPL27A VDAC1 RPLP2 HILPDA ARF1 MAP4 HMGA1 PCDH11X
GARS1 ACACA PIK3C2A UBE2V1 GNPDA1 UBE2E2 GAB2 ATP9A RPL11 ZFP64 FASN KDM3A CALU ZNF544 CANX RPL23 TMEM123 PRKDC BLTP2 CCNY SEMA3D RPS25 SHROOM3 LDHA SLC25A36
TPT1 RPL31 PTTG1IP SOX2 FOXK2 TUBB PEG10 HMGB1 TENM3 ZNF217 G3BP1 TAF1D CARMIL1 CAVIN1 RACK1 EIF1 CASK RPS21 FBL RPL15 HHIP RPS23 LPIN2 ATP5F1B CELF2
